Organism: Homo sapiens
Source: Harmonizome dataset NIBR DRUG-seq U2OS MoA Box Gene Expression Profiles
Set type: drug perturbation
Association: gene-drug perturbation associations by differential expression of gene following drug perturbation
Measurement: gene expression by RNA-seq

Increased expression (1):
- TMEM258 (transmembrane protein 258)

Set: AA-83-YJ04_0.1uM
Dose=0.1uM (Novartis)
